Organism: Homo sapiens
Source: Harmonizome dataset NIBR DRUG-seq U2OS MoA Box Gene Expression Profiles
Set type: drug perturbation
Association: gene-drug perturbation associations by differential expression of gene following drug perturbation
Measurement: gene expression by RNA-seq

Increased expression (48):
- PGK1 (phosphoglycerate kinase 1)
- TMSB10 (thymosin beta 10)
- S100A10 (S100 calcium binding protein A10)
- TPI1 (triosephosphate isomerase 1)
- CA9 (carbonic anhydrase 9)
- LDHA (lactate dehydrogenase A)
- FTH1 (ferritin heavy chain 1)
- DDIT4 (DNA damage inducible transcript 4)
- CD63 (CD63 molecule)
- TMSB4X (thymosin beta 4 X-linked)
- FAM162A (family with sequence similarity 162 member A)
- RHOB (ras homolog family member B)
- VIM (vimentin)
- S100A6 (S100 calcium binding protein A6)
- ITM2C (integral membrane protein 2C)
- DBI (diazepam binding inhibitor, acyl-CoA binding protein)
- NDRG1 (N-myc downstream regulated 1)
- BLVRB (biliverdin reductase B)
- ALDOC (aldolase, fructose-bisphosphate C)
- SH3D19 (SH3 domain containing 19)
- WDR54 (WD repeat domain 54)
- BNIP3L (BCL2 interacting protein 3 like)
- PGM1 (phosphoglucomutase 1)
- TUBA1A (tubulin alpha 1a)
- LOC112694756 (uncharaterized LOC112694756)
- RHOA (ras homolog family member A)
- SLC2A1 (solute carrier family 2 member 1)
- VKORC1 (vitamin K epoxide reductase complex subunit 1)
- CD9 (CD9 molecule)
- ENO2 (enolase 2)
- SCD (stearoyl-CoA desaturase)
- ZP4 (zona pellucida glycoprotein 4)
- C1QL1 (complement C1q like 1)
- P4HA2 (prolyl 4-hydroxylase subunit alpha 2)
- P4HB (prolyl 4-hydroxylase subunit beta)
- PLOD1 (procollagen-lysine,2-oxoglutarate 5-dioxygenase 1)
- CLMB (calcimembrin)
- TUBB6 (tubulin beta 6 class V)
- TPT1 (tumor protein, translationally-controlled 1)
- EGFL7 (EGF like domain multiple 7)
- ARLN (allregulin)
- FTL (ferritin light chain)
- TCTA (T cell leukemia translocation altered)
- RNASE1 (ribonuclease A family member 1, pancreatic)
- HCFC1R1 (host cell factor C1 regulator 1)
- S100A11 (S100 calcium binding protein A11)
- NPC2 (NPC intracellular cholesterol transporter 2)
- C5orf46 (chromosome 5 open reading frame 46)

Decreased expression (54):
- RELB (RELB proto-oncogene, NF-kB subunit)
- IPO4 (importin 4)
- HMGA1 (high mobility group AT-hook 1)
- TIMM13 (translocase of inner mitochondrial membrane 13)
- HSP90AB1 (heat shock protein 90 alpha family class B member 1)
- RPL18 (ribosomal protein L18)
- TGM2 (transglutaminase 2)
- LSM7 (LSM7 homolog, U6 small nuclear RNA and mRNA degradation associated)
- MRPS34 (mitochondrial ribosomal protein S34)
- SRMS (src-related kinase lacking C-terminal regulatory tyrosine and N-terminal myristylation sites)
- CCT7 (chaperonin containing TCP1 subunit 7)
- RPL18A (ribosomal protein L18a)
- BOP1 (BOP1 ribosomal biogenesis factor)
- RPS5 (ribosomal protein S5)
- GPX1 (glutathione peroxidase 1)
- UBB (ubiquitin B)
- SNRPB (small nuclear ribonucleoprotein polypeptides B and B1)
- PRPF19 (pre-mRNA processing factor 19)
- CENPM (centromere protein M)
- EIF6 (eukaryotic translation initiation factor 6)
- COX8A (cytochrome c oxidase subunit 8A)
- DCXR (dicarbonyl and L-xylulose reductase)
- SNRPA (small nuclear ribonucleoprotein polypeptide A)
- DHRS2 (dehydrogenase/reductase 2)
- FKBP4 (FKBP prolyl isomerase 4)
- GPATCH4 (G-patch domain containing 4 (gene/pseudogene))
- CCNI (cyclin I)
- RANGAP1 (Ran GTPase activating protein 1)
- IL32 (interleukin 32)
- RPS3 (ribosomal protein S3)
- MRPL12 (mitochondrial ribosomal protein L12)
- TRIM28 (tripartite motif containing 28)
- EIF3B (eukaryotic translation initiation factor 3 subunit B)
- APOBEC3B (apolipoprotein B mRNA editing enzyme catalytic subunit 3B)
- NDUFAF8 (NADH:ubiquinone oxidoreductase complex assembly factor 8)
- NHP2 (NHP2 ribonucleoprotein)
- FHOD1 (formin homology 2 domain containing 1)
- CCND3 (cyclin D3)
- UBXN1 (UBX domain protein 1)
- RRP12 (ribosomal RNA processing 12 homolog)
- DNAJC5 (DnaJ heat shock protein family (Hsp40) member C5)
- HSD17B10 (hydroxysteroid 17-beta dehydrogenase 10)
- XRCC6 (X-ray repair cross complementing 6)
- PSMD8 (proteasome 26S subunit, non-ATPase 8)
- RPS9 (ribosomal protein S9)
- COX6A1 (cytochrome c oxidase subunit 6A1)
- ATP5MC1 (ATP synthase membrane subunit c locus 1)
- PPM1G (protein phosphatase, Mg2+/Mn2+ dependent 1G)
- TRAP1 (TNF receptor associated protein 1)
- WDR18 (WD repeat domain 18)
- UBE2C (ubiquitin conjugating enzyme E2 C)
- ARPC4-TTLL3 (ARPC4-TTLL3 readthrough)
- EIF5AL1 (eukaryotic translation initiation factor 5A like 1)
- MRPL30 (mitochondrial ribosomal protein L30)

Gene set: AA-81-IB40_10uM
Dose=10uM, 3-amino-N-[3-(4-aminopiperidin-1-yl)pyridin-2-yl]-6-[3-(trifluoromethoxy)pyridin-2-yl]pyrazine-2-carboxamide, Kinase inhibitors;PKC inhibitor targeting PRKCA, PRKCQ, PRKCB, PRKCD, PRKCE (Novartis, 118873207)
Link: https://pubchem.ncbi.nlm.nih.gov/compound/118873207
